Organism: Homo sapiens
Source: Harmonizome dataset LINCS L1000 CMAP Chemical Perturbation Consensus Signatures
Set type: small molecule perturbation
Association: gene-small molecule associations by differential expression of gene following small molecule perturbation
Measurement: gene expression by L1000 assay

Increased expression (2):
CDC42 ATP2C2

Decreased expression (1):
- DESI1 (desumoylating isopeptidase 1)

Set: tiletamine
